Organism: Homo sapiens
Source: Enrichr library LINCS L1000 Chem Pert
Set type: genes differentially expressed after treatment with a drug or compound
Resource: https://clue.io/

Up-regulated or higher (106):
ABCC8, ABRAXAS2, ACOT11, ADAMTS2, ADGRB1, ADPRM, AGRN, AHCYL2, ALAS1, ALDOB, AMPD3, AP3S2, APBB2, APIP, APLP1, APOC1, AQP4, ARHGAP28, ARID1A, ARL4C, ASS1, ATP5MG, BAHD1, BAX, BBS1,
BEST2, BEX4, BIRC2, C10orf95, C11orf71, CA12, CA5BP1, CALCRL, CAPNS1, CCNA1, CCNA2, CD55, CD59, CD6, CDK10, CDK13, CDKN2A, CHD5, CHERP, CHRNA2, CHST4, CIB2, CLASP2, CNOT8, COL18A1,
COPZ2, CRNN, CSNK1G2, CYP2A7, DCLK1, DHRS12, DICER1, DNAH3, ECEL1, EIF2D, ELK1, ELP4, EMG1, ESRRA, F7, FBXL12, FKBP3, FRS2, FSHB, GADD45A, GHR, GNAI3, GOLGA1, GSTM1, GTF2H3,
GYS1, HADHB, HERC6, HESX1, HEY2, HNRNPH2, HSD17B6, HSPH1, IGHM, IPO13, KIAA0753, LHFPL6, MAN2B1, MAP3K4, MELK, MMP1, MTHFD2, NOLC1, NREP, P4HTM, PLS1, PPIG, PRCP, PRKAG2, RETREG2,
RNH1, SNX6, TM9SF3, TMEM97, ZNF586, ZNF862

Down-regulated or lower (91):
- AASDHPPT (aminoadipate-semialdehyde dehydrogenase-phosphopantetheinyl transferase)
- ACSBG1 (acyl-CoA synthetase bubblegum family member 1)
- ACTR2 (actin related protein 2)
- ADSL (adenylosuccinate lyase)
- AHSG (alpha 2-HS glycoprotein)
- AKAP9 (A-kinase anchoring protein 9)
- AKTIP (AKT interacting protein)
- ALX3 (ALX homeobox 3)
- ARL2BP (ARF like GTPase 2 binding protein)
- ATP2A3 (ATPase sarcoplasmic/endoplasmic reticulum Ca2+ transporting 3)
- ATP6V0E1 (ATPase H+ transporting V0 subunit e1)
- B3GALT1 (beta-1,3-galactosyltransferase 1)
- BCR (BCR activator of RhoGEF and GTPase)
- BLK (BLK proto-oncogene, Src family tyrosine kinase)
- BMAL1 (basic helix-loop-helix ARNT like 1)
- BMP4 (bone morphogenetic protein 4)
- CACNA1I (calcium voltage-gated channel subunit alpha1 I)
- CALU (calumenin)
- CAPN1 (calpain 1)
- CASKIN2 (CASK interacting protein 2)
- CASP1 (caspase 1)
- CD40 (CD40 molecule)
- CDK5RAP3 (CDK5 regulatory subunit associated protein 3)
- CLEC7A (C-type lectin domain containing 7A)
- CLN3 (CLN3 lysosomal/endosomal transmembrane protein, battenin)
- COX7C (cytochrome c oxidase subunit 7C)
- CPA2 (carboxypeptidase A2)
- CPD (carboxypeptidase D)
- CROCCP3 (CROCC pseudogene 3)
- CSN1S1 (casein alpha s1)
- CTNS (cystinosin, lysosomal cystine transporter)
- CUL9 (cullin 9)
- DDX31 (DEAD-box helicase 31)
- DMAC2L (distal membrane arm assembly component 2 like)
- DTNA (dystrobrevin alpha)
- EIF5A (eukaryotic translation initiation factor 5A)
- ERGIC3 (ERGIC and golgi 3)
- EXOSC4 (exosome component 4)
- EYA2 (EYA transcriptional coactivator and phosphatase 2)
- FAM149B1 (family with sequence similarity 149 member B1)
- FAM153A (family with sequence similarity 153 member A)
- FBXO11 (F-box protein 11)
- FDFT1 (farnesyl-diphosphate farnesyltransferase 1)
- FTSJ1 (FtsJ RNA 2'-O-methyltransferase 1)
- GAPDH (glyceraldehyde-3-phosphate dehydrogenase)
- HAVCR1 (hepatitis A virus cellular receptor 1)
- IFNA14 (interferon alpha 14)
- IFNA16 (interferon alpha 16)
- IMPDH1 (inosine monophosphate dehydrogenase 1)
- ITFG2 (integrin alpha FG-GAP repeat containing 2)
- ITGB5 (integrin subunit beta 5)
- ITGB6 (integrin subunit beta 6)
- JMJD6 (jumonji domain containing 6, arginine demethylase and lysine hydroxylase)
- KATNB1 (katanin regulatory subunit B1)
- KCNK15 (potassium two pore domain channel subfamily K member 15)
- KDELR2 (KDEL endoplasmic reticulum protein retention receptor 2)
- KDM4A (lysine demethylase 4A)
- LAG3 (lymphocyte activating 3)
- LINC00339 (long independently transcribed non-coding RNA 339)
- LMX1B (LIM homeobox transcription factor 1 beta)
- METRN (meteorin, glial cell differentiation regulator)
- MMP2 (matrix metallopeptidase 2)
- NOX4 (NADPH oxidase 4)
- NPR2 (natriuretic peptide receptor 2)
- NQO2 (N-ribosyldihydronicotinamide:quinone dehydrogenase 2)
- NRP2 (neuropilin 2)
- PHKB (phosphorylase kinase regulatory subunit beta)
- POU4F2 (POU class 4 homeobox 2)
- PPFIBP2 (PPFIB scaffold protein 2)
- PPIA (peptidylprolyl isomerase A)
- PPWD1 (peptidylprolyl isomerase domain and WD repeat containing 1)
- PRKCI (protein kinase C iota)
- PUS7L (pseudouridine synthase 7 like)
- RAB11FIP2 (RAB11 family interacting protein 2)
- RAC2 (Rac family small GTPase 2)
- RFX5 (regulatory factor X5)
- RRAGA (Ras related GTP binding A)
- SH3BP5 (SH3 domain binding protein 5)
- ST7 (suppression of tumorigenicity 7)
- TAPBPL (TAP binding protein like)
- TCTN1 (tectonic family member 1)
- TIMP3 (TIMP metallopeptidase inhibitor 3)
- TJP1 (tight junction protein 1)
- TM2D3 (TM2 domain containing 3)
- TMCO1 (transmembrane and coiled-coil domains 1)
- TMPRSS3 (transmembrane serine protease 3)
- TRAM2 (translocation associated membrane protein 2)
- TSSK2 (testis specific serine kinase 2)
- USP14 (ubiquitin specific peptidase 14)
- XBP1 (X-box binding protein 1)
- ZNF473 (zinc finger protein 473)

Set: CPC013 A549 6H-vorinostat-10.0
